CPC006 HEPG2 6H-mk-2206-10.0
Homo sapiens, Enrichr library LINCS L1000 Chem Pert

Set type: genes differentially expressed after treatment with a drug or compound
Resource: https://clue.io/

Up-regulated or higher (59):
ABL1 ACTB ARHGAP28 ARHGEF18 ASAP2 AURKB BATF BEX4 BIRC2 C1orf54 CA12 CA14 CBFA2T2 CD44 CDC20 CDH3 CFAP45 CHRDL1 CHRNG CLCN7 CLEC4A CLPX CLTA COL1A1 CRISP3
CSF3R CYP4A11 CYTH1 DBH DDR1 DECR2 DHRS12 DLGAP1 DLGAP4 DMPK DR1 DSG2 DTX2 EBP EFCAB11 ENTREP3 EP400 EPAS1 EPPK1 GMNN GNB5 GRIK1 HDAC6 MLEC MSH6
MYO10 NAXD NRG1 PRKCI PTK2B RASGRP2 TBC1D31 XRCC4 ZNF821

Down-regulated or lower (37):
ABCD3, ADM2, AFF1, AGRN, AP1M2, ATG9A, BCAT2, CALM1, CD53, CD55, CPE, CPEB1, CREB3L1, CRY2, DDB2, DNAJC4, EFHD1, FGA, FOXG1, HHEX, IFNA2, IL16, ITCH, KCND3, LINC01565,
NPR2, NR0B1, NR0B2, NRP1, OR7C1, PDE4DIP, PPP2R5D, PRKACA, PSMC6, SCP2, SMYD3, TBC1D1
